CRCGN015_MCF10A_48H:P02
Homo sapiens, Harmonizome dataset Carcinogenome Chemical Perturbation Carcinogenicity Signatures

acedapsone 32.76 um perturbation at 48 h in MCF10A (Carcinogenome)

Set type: small molecule perturbation
Association: gene-small molecule perturbation associations by differential expression of gene following small molecule perturbation
Measurement: gene expression by L1000 assay

Increased expression (17):
WIF1, WFS1, FBXL12, ELAC2, LGALS1, ATG2A, SS18L2, CHAC1, PCK2, FXYD1, APOM, MYOD1, MICALL1, FBRS, TXNL4B, CCDC85B, PEX11A

Decreased expression (14):
HEBP1 PIK3R4 CTNNAL1 CHRNA9 CEP85 RGPD2 CD3E SERPINE2 CTPS1 SPATS2 YAP1 PCYOX1 CD247 RFC2
